# CPC006 A673 6H-mw-ras12-10.0

Organism: Homo sapiens
Source: Enrichr library LINCS L1000 Chem Pert
Set type: genes differentially expressed after treatment with a drug or compound
Resource: https://clue.io/

Up-regulated or higher (94):
- AASS (aminoadipate-semialdehyde synthase)
- ADAM28 (ADAM metallopeptidase domain 28)
- ADCY2 (adenylate cyclase 2)
- ADH5 (alcohol dehydrogenase 5 (class III), chi polypeptide)
- AGER (advanced glycosylation end-product specific receptor)
- ALG12 (ALG12 alpha-1,6-mannosyltransferase)
- ANXA2P1 (annexin A2 pseudogene 1)
- ARHGAP35 (Rho GTPase activating protein 35)
- ARID4B (AT-rich interaction domain 4B)
- ATP2A3 (ATPase sarcoplasmic/endoplasmic reticulum Ca2+ transporting 3)
- ATP6V0C (ATPase H+ transporting V0 subunit c)
- AURKA (aurora kinase A)
- BAG3 (BAG cochaperone 3)
- BAZ2A (bromodomain adjacent to zinc finger domain 2A)
- BCAN (brevican)
- C11orf71 (chromosome 11 open reading frame 71)
- CACNB2 (calcium voltage-gated channel auxiliary subunit beta 2)
- CACNG5 (calcium voltage-gated channel auxiliary subunit gamma 5)
- CALCRL (calcitonin receptor like receptor)
- CD44 (CD44 molecule (IN blood group))
- CDKN2A (cyclin dependent kinase inhibitor 2A)
- CEP76 (centrosomal protein 76)
- CHD8 (chromodomain helicase DNA binding protein 8)
- CLCNKB (chloride voltage-gated channel Kb)
- CLIP1 (CAP-Gly domain containing linker protein 1)
- COL4A3 (collagen type IV alpha 3 chain)
- COPZ1 (coat protein complex I subunit zeta 1)
- CORO1A (coronin 1A)
- CRTAP (cartilage associated protein)
- CYP1A2 (cytochrome P450 family 1 subfamily A member 2)
- CYP51A1 (cytochrome P450 family 51 subfamily A member 1)
- DGCR11 (DiGeorge syndrome critical region gene 11)
- DICER1 (dicer 1, ribonuclease III)
- DMWD (DM1 locus, WD repeat containing)
- EAPP (E2F associated phosphoprotein)
- EIF4ENIF1 (eukaryotic translation initiation factor 4E nuclear import factor 1)
- GGCX (gamma-glutamyl carboxylase)
- HAVCR1 (hepatitis A virus cellular receptor 1)
- HNF4G (hepatocyte nuclear factor 4 gamma)
- HOMER2 (homer scaffold protein 2)
- HSP90B1 (heat shock protein 90 beta family member 1)
- HSPA1L (heat shock protein family A (Hsp70) member 1 like)
- HTR5A (5-hydroxytryptamine receptor 5A)
- HUS1 (HUS1 checkpoint clamp component)
- IFNGR1 (interferon gamma receptor 1)
- IGHM (immunoglobulin heavy constant mu)
- IL16 (interleukin 16)
- INF2 (inverted formin 2)
- ING1 (inhibitor of growth family member 1)
- INO80B (INO80 complex subunit B)
- ITGBL1 (integrin subunit beta like 1)
- JMJD7 (jumonji domain containing 7)
- KAZN (kazrin, periplakin interacting protein)
- KDM4A (lysine demethylase 4A)
- KNL1 (kinetochore scaffold 1)
- LAP3 (leucine aminopeptidase 3)
- MBNL1 (muscleblind like splicing regulator 1)
- MEAK7 (MTOR associated protein MEAK7)
- MELK (maternal embryonic leucine zipper kinase)
- MLN (motilin)
- MLNR (motilin receptor)
- MMP1 (matrix metallopeptidase 1)
- MPP3 (MAGUK p55 scaffold protein 3)
- MTF2 (metal response element binding transcription factor 2)
- MVB12B (multivesicular body subunit 12B)
- NOTCH1 (notch receptor 1)
- NPEPL1 (aminopeptidase like 1)
- NR0B1 (nuclear receptor subfamily 0 group B member 1)
- NR0B2 (nuclear receptor subfamily 0 group B member 2)
- NRG1 (neuregulin 1)
- OGFRL1 (opioid growth factor receptor like 1)
- OR10H2 (olfactory receptor family 10 subfamily H member 2)
- OSBPL7 (oxysterol binding protein like 7)
- PATJ (PATJ crumbs cell polarity complex component)
- PATZ1 (POZ/BTB and AT hook containing zinc finger 1)
- PDE4A (phosphodiesterase 4A)
- PLPBP (pyridoxal phosphate binding protein)
- PPCDC (phosphopantothenoylcysteine decarboxylase)
- PRCP (prolylcarboxypeptidase)
- PTK2B (protein tyrosine kinase 2 beta)
- REEP4 (receptor accessory protein 4)
- SLC27A3 (solute carrier family 27 member 3)
- SYK (spleen associated tyrosine kinase)
- TAFAZZIN (tafazzin, phospholipid-lysophospholipid transacylase)
- TBC1D1 (TBC1 domain family member 1)
- UTP14A (UTP14A small subunit processome component)
- ZNF451 (zinc finger protein 451)
- ZNF586 (zinc finger protein 586)
- ZNRF4 (zinc and ring finger 4)
- ZSWIM1 (zinc finger SWIM-type containing 1)
- ZWILCH (zwilch kinetochore protein)
- ZWINT (ZW10 interacting kinetochore protein)
- ZXDB (zinc finger X-linked duplicated B)
- ZXDC (ZXD family zinc finger C)

Down-regulated or lower (50):
ABCA5, ABCA6, ABLIM1, ACTC1, ACVR2B, ADAMTS2, ADGRE5, AFM, AGTR2, AK2, AP3S2, APEH, ATP5MG, BRF1, BRINP3, CALU, CASP3, CCHCR1, CDC14A, CDC42BPA, CDV3, CELSR3, CEP83, CIB2, CLEC7A,
CNOT4, CPNE6, CSNK2A1, CSPG4, DBT, EIF5A, ESRP2, EXTL1, FAM111A, FAM222B, GGA1, GTF2E2, H2BC12, HDAC6, HTR3A, INPP1, INTS15, ITFG2, KIF5C, NR1H2, PPP1R17, SBSPON, TOR1A, WDR83OS, ZFP36
